Organism: Homo sapiens
Source: Enrichr library LINCS L1000 Chem Pert
Set type: genes differentially expressed after treatment with a drug or compound
Resource: https://clue.io/

Up-regulated or higher (10):
ADH1B, EGR1, GARRE1, GLUL, IRF8, LEF1, MAGEA3, MAGEA6, P4HA1, SCNN1A

Down-regulated or lower (14):
- ACD (ACD shelterin complex subunit and telomerase recruitment factor)
- ANPEP (alanyl aminopeptidase, membrane)
- CD24 (CD24 molecule)
- CTSZ (cathepsin Z)
- EPAS1 (endothelial PAS domain protein 1)
- FOSL1 (FOS like 1, AP-1 transcription factor subunit)
- HSPA1A (heat shock protein family A (Hsp70) member 1A)
- MAP7 (microtubule associated protein 7)
- MAT2A (methionine adenosyltransferase 2A)
- NQO1 (NAD(P)H quinone dehydrogenase 1)
- NXN (nucleoredoxin)
- RNF128 (ring finger protein 128)
- SFN (stratifin)
- TM4SF1 (transmembrane 4 L six family member 1)

Gene set: LJP006 BT20 3H-GDC-0941-0.37
